Organism: Homo sapiens
Source: Harmonizome dataset LINCS L1000 CMAP Chemical Perturbation Consensus Signatures
Set type: small molecule perturbation
Association: gene-small molecule associations by differential expression of gene following small molecule perturbation
Measurement: gene expression by L1000 assay

Increased expression (3):
PGAM1, CCNA2, MRFAP1L1

Decreased expression (13):
RPS6, GNB3, RPS5, TM4SF20, RPGRIP1, ZNF589, SULT1C2, INE1, RPL18, ADAMTSL4, RPL17, TCL1B, RPL29

Set: BRD-K76005262
